Organism: Homo sapiens
Source: Harmonizome dataset Carcinogenome Chemical Perturbation Carcinogenicity Signatures
Set type: small molecule perturbation
Association: gene-small molecule perturbation associations by differential expression of gene following small molecule perturbation
Measurement: gene expression by L1000 assay

Increased expression (32):
PPARG, GPER1, ADGRE5, CSK, LCN2, AMDHD2, RPP38, NR1H2, CLPX, NOTCH1, NUDT9, HLA-DMA, GSTZ1, CDC45, LYN, PHKA1, MTERF3, CHN1, SORBS3, LOC122526780, CYCS, GPATCH8, SFTPB, PACSIN3, CCNA1,
CCRL2, KANK3, SLC10A3, LONRF3, FKBP14, LPL, CHEK2

Decreased expression (24):
- ADI1 (acireductone dioxygenase 1)
- CDC20 (cell division cycle 20)
- ST6GALNAC2 (ST6 N-acetylgalactosaminide alpha-2,6-sialyltransferase 2)
- IARS2 (isoleucyl-tRNA synthetase 2, mitochondrial)
- OXA1L (OXA1L mitochondrial inner membrane insertase)
- WASHC4 (WASH complex subunit 4)
- ACAA1 (acetyl-CoA acyltransferase 1)
- MAPK13 (mitogen-activated protein kinase 13)
- EIF5 (eukaryotic translation initiation factor 5)
- HMGCS1 (3-hydroxy-3-methylglutaryl-CoA synthase 1)
- MTA1 (metastasis associated 1)
- TLE1 (TLE family member 1, transcriptional corepressor)
- CAB39 (calcium binding protein 39)
- TXNDC9 (thioredoxin domain containing 9)
- FBXO7 (F-box protein 7)
- TWF2 (twinfilin actin binding protein 2)
- TP53RK (TP53 regulating kinase)
- RPS5 (ribosomal protein S5)
- TCL1A (TCL1 family AKT coactivator A)
- PRPF4 (pre-mRNA splicing tri-snRNP complex factor PRPF4)
- SNRPE (small nuclear ribonucleoprotein polypeptide E)
- RAB3B (RAB3B, member RAS oncogene family)
- ATP5MJ (ATP synthase membrane subunit j)
- MRPL23 (mitochondrial ribosomal protein L23)

Set: CRCGN010_HEPG2_24H:P16
(s)-cyano(3-phenoxyphenyl)methyl (1r,3r)-3-(2,2-dibromovinyl)-2,2-dimethylcyclopropanecarboxylate 2.52 um perturbation at 24 h in HEPG2 (Carcinogenome)
